# A549 KI16425 10NM 24H

Organism: Homo sapiens
Source: Enrichr library Sciplex Drug Perturbation Signatures 2025
Set type: genes differentially expressed after treatment with a drug or compound
Resource: https://jaspar.elixir.no/

Up-regulated or higher (500):
AADAC, ABCC2, ABHD12, ABTB2, ACACA, ACBD3, ACTN1, ACTN4, ADCY9, AGPAT2, AGPAT3, AK1, AKR1B10, AKR1C2, ALDH1A1, ALDH3A1, ALDH3B1, ANKRD17, ANXA1, AOPEP, APAF1, ARHGAP11B, ARID1A, ARPP19, ASAP1,
ASF1B, ASPM, ATAD2, ATAD5, ATG7, AURKB, B4GALT5, BAG3, BASP1, BAZ1A, BAZ1B, BAZ2A, BAZ2B, BBX, BICD1, BLM, BPTF, BRCA1, BRI3BP, BSG, BTBD7, BZW2, CA12, CAAP1, CACNA2D1,
CALM1, CAMKMT, CAND1, CAPZB, CARMIL1, CBR1, CCDC137, CCDC14, CCNI, CCNJL, CCT3, CD99L2, CDC123, CDC25B, CDC27, CDC42BPA, CDC42BPB, CDC42SE2, CDK12, CEACAM6, CELSR1, CENPE, CENPI, CENPP, CEP128,
CEP192, CEP350, CEPT1, CERS4, CHD6, CHD9, CHN1, CKAP5, CLASP1, CLASP2, CLIC1, CLNS1A, CLTC, CMC2, CMSS1, CNKSR3, COL4A4, COLEC11, COMMD1, CORO1B, COX4I1, COX8A, CPLANE1, CPPED1, CRK,
CRTC3, CRY1, CWC22, CXXC1, CYB5B, CYP24A1, DAG1, DCBLD2, DCP1A, DDX17, DDX19A, DDX6, DEK, DGKE, DHX15, DICER1, DIPK1A, DNMT1, DST, DYNC1H1, EAPP, EBF1, ECT2, EDN1, EFTUD2,
EGFR, EIF4E, EIF4G1, EIF5B, ELAC2, ELF2, ELP4, ENAH, ENOPH1, ENTPD4, EPAS1, EPB41L1, EPB41L5, EPDR1, EPN1, EPRS1, ESCO1, EXOC5, EXOC6, FAF2, FARSB, FBL, FBXL2, FBXO17, FBXO22,
FBXO5, FBXW8, FCF1, FDPS, FGD4, FNBP1L, FNDC3A, FOXM1, FRAS1, FRYL, FTL, FXR1, G3BP1, GALM, GALNT2, GANAB, GCLC, GLE1, GNPDA1, GNS, GOT2, GPALPP1, GPAT3, GPC6, GPD2,
GPHN, GPRIN3, GPX2, H2AZ2, HACD2, HACD3, HCFC1R1, HDAC8, HDHD3, HECTD4, HECW1, HERC4, HERPUD2, HEXA, HMMR, HNRNPA2B1, HNRNPU, HOOK3, HSD17B11, HSF1, HSP90AA1, HSPA8, HSPA9, HTATIP2, HUWE1,
ICE2, IGF2BP3, IGSF11, IL6ST, IMMP2L, INTS10, INTS2, IPO7, IPO9, IQGAP1, IQGAP2, ITCH, ITGB5, KANK1, KCNK1, KHDRBS1, KIAA1958, KIF11, KIF14, KIF20B, KIF21A, KIF3C, KIF4A, KLF6, KLF7,
KLHDC10, KLHL23, KMT2C, KPNA2, KPNB1, KRT8, KTN1, LANCL1, LARP4, LDLR, LIMS1, LIN52, LMAN2, LMNA, LRIG1, LRP6, LRP8, LRRK1, LSM14A, LYN, MACF1, MAP2K5, MAP2K6, MAP3K14, MAP4,
MAP7D1, MARK2, MARK4, MAX, MB21D2, MBOAT7, MBTPS1, MCPH1, MDN1, MED13L, MED27, MELTF, MESD, METTL15, MFF, MGST1, MGST3, MKI67, MMS22L, MMUT, MOGAT1, MPG, MSH2, MTFMT, MTHFD1,
MTHFD1L, MTPN, MUSK, MYDGF, MYO10, MYO19, NAA35, NCAPG2, NCAPH, NDUFAF6, NEDD4L, NEDD8, NEO1, NFIB, NIN, NOP58, NOXA1, NPAS2, NQO1, NR3C1, NSD2, NSD3, NUP160, ODF2, OSBPL10,
PACS1, PACSIN2, PAFAH1B1, PAICS, PARD3, PARD3B, PARN, PCM1, PCSK5, PCYT1A, PDE10A, PDE4B, PDS5A, PELP1, PFN1, PHF12, PHKA2, PIBF1, PIGX, PIK3C2A, PIK3CB, PIKFYVE, PIP4K2A, PKN2, PLEC,
PLEKHA6, PLEKHH2, PLOD2, PLS1, PM20D1, PNN, PNPT1, POF1B, POLA1, POLK, POLR1A, POLR2I, POLR2L, POM121, PON3, POU2F1, PPARG, PPP1CB, PPP1R13B, PPP2R2A, PPP2R5E, PPP4R3B, PPP6R2, PPP6R3, PRCC,
PRDM5, PRIM2, PRKD2, PRKRIP1, PRMT1, PRPSAP2, PRR11, PSMD8, PTGR1, PTPRJ, PUM1, PYGB, RAB10, RAB22A, RAB3GAP1, RABL6, RAD21, RALGPS2, RANBP10, RBL1, RBMS1, RBMS2, RCCD1, REEP5, RERE,
REV3L, RIC8B, RLIM, RNASE3, RNGTT, ROCK2, RPAP3, RPLP1, RPS18, RPS3, RPS6, RPS6KA3, RPSA, RRBP1, RSL24D1, S100A10, S100A6, SCD, SCFD2, SEC61A1, SEM1, SETD5, SETDB1, SF3B1, SF3B3,
SH3D19, SHMT1, SIL1, SLC12A2, SLC26A11, SLC2A6, SLC38A10, SLC7A11, SLC9A2, SLF2, SLMAP, SMAD6, SMARCC1, SMC1A, SMC4, SMIM44, SMURF2, SOAT1, SON, SPATS2L, SPIDR, SPTBN1, SQLE, SRGAP1, SRGAP2,
SRSF3, SSH2, SSRP1, ST3GAL5, STAU2, STK39, SUMO2, SUPT3H, SYNE2, SYNGR2, TAGLN2, TCF20, TCF3, TCF7L2, TEAD1, TFB1M, TFF1, TGFBR2, TIA1, TIMM13, TJP1, TLE1, TLK2, TLN1, TMEM120B,
TMEM131, TMEM248, TMEM65, TMPO, TNIK, TNRC6A, TOGARAM1, TOP2A, TRAPPC12, TRIM37, TRIT1, TRMU, TSC2, TTC17, TUBB, TXN2, UBAP2, UBE2G1, UBXN4, UPF3B, UQCRC1, USP25, USP3, USP42, USP48,
USP9X, VCAN, VCP, VEZT, VPS13B, VPS26A, WAC, WAPL, WBP11, WDR35, WDR43, XRCC2, YLPM1, ZC3HAV1, ZFAND5, ZFP36L1, ZFYVE16, ZMYM4, ZMYND8, ZNF280C, ZNF367, ZNF827, ZSWIM6, ZWILCH, ZYG11A

Down-regulated or lower (500):
DCAKD, GGNBP2, ARIH1, H3-3B, LAMA5, RPL8, PRKCA, SLC22A3, ITM2C, DNAJC5, BICC1, COMMD10, ATP1B3, ITGA3, EXOC6B, UBTF, PPA2, RAPGEF1, SH3PXD2A, ANKIB1, CENPF, CHST11, LPGAT1, SVIL, ZBTB38,
FAM168B, CALCOCO2, CSGALNACT1, ARHGAP12, SEPTIN9, SET, ATF4, RPL7A, THADA, USP14, NFE2L2, RRM1, UNK, SLC2A13, CNTNAP3B, DAPK1, PLEKHA1, HSP90AB1, PAPSS2, RNASE1, HKDC1, MDM2, INVS, DENND4A, TMOD3,
TUBGCP5, BMPR1B, SLTM, SUB1, ASPH, CEMIP2, JAK1, BFAR, TBC1D8, GTF3C2, NEBL, GPATCH8, CACNA1D, AHNAK2, BMPR2, HIP1, ABCC4, TGIF1, LRRC41, UBQLN1, RBM6, ARHGAP35, SNX14, EEF2, PDE4D,
NKTR, SEMA3C, NCOA6, PTPRG, RORA, NT5C2, TBCK, PLD5, PCNX2, TM9SF3, DPP9, OPHN1, LITAF, ADNP, RNF115, NEMF, CHKA, TFCP2, DHRS3, LPAR1, OSBPL3, NUP98, RHEB, ECE1, MCFD2,
CUX1, ERC2, ZSWIM7, PTPRA, PLEKHA5, CLU, ZHX2, SKI, DENND1A, GALNT15, FBXO16, BTBD1, CBX4, ENO1, GULP1, SLC35F3, TAOK1, ARHGEF10L, RPS2, SRRM1, SIPA1L3, NAP1L1, AFF1, THSD4, PICALM,
ERICH1, ABTB3, EFNA5, DARS1, CALU, ETFA, SEPTIN6, MKLN1, SLC41A2, FCGBP, MAP3K2, SNX29, VPS35L, DNMBP, CDS2, ARHGAP5, MUC5B, ACYP2, RALGAPA1, MAP4K3, SPAG9, TRPM7, ARHGAP26, GPRC5C, FOXP1,
DDX42, RNF145, TAX1BP1, THSD7A, KYNU, GSTP1, SPRED2, SMAD3, PLA2G4A, ZFR, GTF2IRD1, TANC2, RPRD2, QSER1, FTO, RPL23, ANK3, LRP1B, SHLD1, MTCH2, FAM193A, STAT3, NPC1, PPFIA1, TBL1X,
MMAB, TCF12, RAB1A, PECR, WWOX, ECI1, RNF213, KLHDC4, SQSTM1, MYO1D, GBE1, CCT4, DMXL2, SETBP1, TMTC2, BTAF1, GALNT10, TM4SF1, BAIAP2L1, PHAX, BRWD3, CCDC146, UBR4, PPIB, GCNT2,
NR4A2, SREBF2, TBCA, GLS2, FOCAD, JUP, TSPAN14, CNTN1, MSI2, UBE2I, ZNF496, PLCB4, TRAM1, TOB1, ZNF207, NFKB1, CCT2, ARFGEF2, EIF5AL1, TOP2B, RNASE12, TANK, C5, SENP6, CUL1,
TSEN2, THRB, CPLX2, GPCPD1, PDLIM5, VPS72, SPG11, PPP1R9A, GALNT11, GSE1, ZNF292, SMURF1, MAML3, CALD1, SDC1, CCSER2, RARRES1, RDX, GEN1, DAND5, EVA1C, ANLN, MYO1E, MAP7, P4HA1,
SUMF1, ABHD17B, CCND3, GCLM, TTC7A, FRMD3, RPS15, ENSA, FHIT, ABCC3, ARL15, YWHAQ, NUP214, BCAS3, UNC5D, EXT2, FTH1, THRAP3, TACC1, FAM107B, TRIP12, BIRC6, PKM, CTBP2, FLNA,
SLF1, MISP, MVP, NR4A1, PDCD4, SERPINE1, CCNB1, CYP4F3, GDI2, HDLBP, NSRP1, KDM5A, FYCO1, UBR5, ERI3, RPL13A, RPS11, GFPT1, SMU1, SND1, CST3, KIF13A, ZBTB4, NT5DC1, NRG1,
BAG1, BMPR1A, N4BP2L2, SMG6, EEF2K, IGF1R, VPS51, CPEB4, SERINC1, LRP10, FGD6, RPL28, GRAMD1A, LRPAP1, CEACAM1, ERBB3, SNX8, BHLHE40, HEATR5B, EHMT1, FCHSD2, NCOA3, CERS6, HS6ST1, ST6GAL2,
SLC38A2, WDR70, KIAA0319, MPHOSPH10, MAPKAPK5, EZR, HERC1, UBE4B, IGFBP4, CNST, AP1S3, CALR, PRKN, DCTN2, MTCL2, G3BP2, ARID1B, R3HDM2, MYADM, KANSL1, ATP6V0E1, DNAJC10, VAV3, ZNRF3, HDAC4,
PHF20, PROC, CDK19, EIF2AK1, PATJ, LRPPRC, SLC23A1, ETNK1, EPN2, PABPC1, RBFOX3, PLPP1, LGR4, DOCK5, BNIP2, UBE2Z, CYRIB, DCDC2, METTL16, NRP1, IRS2, SMARCC2, CMIP, LUC7L, GPRC5A,
MAN2C1, NF1, USP32, ADGRA3, RLF, AURKAIP1, ZNF148, PTK2, DOCK4, SLC25A21, ANKRD52, TGFBI, DCAF5, PTGES3, UBAP1, SYAP1, IQSEC2, REXO2, ADAM10, SRRM2, MAP4K5, PTPN4, SERF2, AUTS2, MED13,
PRKCSH, RBM47, RALY, HPCAL1, TUBA1C, LURAP1L, ALCAM, CTSB, LRBA, NLK, APP, CDR2, LARP4B, ALG8, SLIT3, LRMDA, PSD3, MIA3, PCDH9, GRAMD1B, RAPH1, SWAP70, PPP3CA, KMT2A, AKAP13,
HNRNPUL1, DTNB, GOLGB1, NDUFS8, BRD4, ESYT2, RPS9, IL13RA1, KIAA1328, CBX5, AKT3, AFF4, SMOX, ATXN1, PAPPA, UACA, GRID1, ADGRL2, RSL1D1, MRPL13, RHPN2, ECD, RPS8, MAPK9, ZC3HC1,
SYNJ2, RNF217, TUBD1, RBM39, PDE7B, RPS23, PLAUR, MON2, CCNT2, EIF3A, NBEA, TFPI2, ANO6, ARID4B, COQ10B, USP36, SERINC5, VSIG10, PTPRK, AVL9, PUS7, RPS19, UNC13B, PRPF8, HNRNPC,
MUC5AC, GLIS3, MYOF, DNAAF9, GOLPH3, RB1CC1, HADHA, NTN4, NCOR2, MORF4L2, MACROD1, TGFB1, AKAP10, TAOK3, RFX7, ZNF217, TNFAIP8, FBXL20, GOLM1, ZBTB20, RPL12, DNMT3A, ERRFI1, SGMS1, CEP89
